Cyclosporin A-70 mg/kg in Corn Oil-Rat-Spleen-3d
Rattus norvegicus, Enrichr library DrugMatrix

Set type: genes differentially expressed in rat or human cells and tissues after a compound
Resource: https://ntp.niehs.nih.gov/drugmatrix/

Up-regulated or higher (284):
Abcc1, Acp5, Adamtsl2, Adamtsl4, Adgre5, Adora3, Aif1, Akap17a, Akr1a1, Akt1, Aldh3a2, Ap2m1, Apobec1, Arap1, Arf4, Arhgap27, Arhgap4, Arhgap45, Arhgdib, Arhgef18, Arhgef3, Arpc1b, Atp13a1, Atp2b1, Atp5mc2,
Bcap31, Bri3, Bst1, Btf3, C17h6orf62-ps1, C1qb, C1qc, Cblb, Ccdc47, Ccl6, Ccnt2, Cd37, Cd53, Cd74, Cdh1, Cdk11bl1, Cdv3l1, Cela1, Cfl1, Chd3, Chd4, Cib1, Clec4a3, Clic2, Clic5,
Clps, Cnpy3, Coro1b, Coro7, Cotl1, Cox7a2l, Cp, Cpa1, Cpb1, Cpne3, Csrp1, Ctss, Cxcl10, Cxxc5, Cyb561a3, Ddx6, Dennd4b, Dennd5a, Diaph1, Dnase1l3, Dock8, Dusp3, Dyrk2, Ece1, Eef1b2,
Eef2, ELA2, Etnk1, Ets1, Fam120a, Fbh1, Fcgr3a, Fcmr, Fermt3, Fgl2, Flna, Fmnl1, Fmnl3, Fth1, Gdi2, Gga3, Glcci1, Glod5, Glul, Gmfg, Gpsm3, Grn, Hck, Hdac7, Helz2,
Hip1, Hmox1, Hnrnpa1, Hnrnpk, Hnrnpm, Hopx, Htra1, Ifngr1, Igfbp3, Il16, Il2rg, Irf2bpl, Itgb2, Jak3, Jchain, Klf4, Lamtor2, Laptm5, Lck, Lcp1, Limd2, LOC100910973, LOC120101643, LOC498277, LOC641523,
LOC685020, Loxl1, Lrp1, Lsm14a, Lsp1, Ltbp4, Lyz2, Man1c1, Map2k1, Map4k3, Marcks, Mast3, Mau2, Med15, Med24, Mef2a, Mfge8, Mgp, Mob1a, Mrfap1, Msl2, Mxd4, Myadm, Mycbp2, Myh9,
Myo1g, Myo9b, Nap1l1, Ndufb8, Nedd4, Nek9, Nherf1, Ninj1, Nisch, Nlgn2, Nop53, Notch2, Npc2, Orai1, Ostf1, Oxa1l, Pabir1, Pan3, Pecr, Per1, Pias1, Pik3cd, Pip4k2a, Pitpnm1, Pkn1,
Pla2g1b, Plac8, Plcg1, Plcg2, Plec, Pnpla2, Pold4, Pon2, Popdc2, Ppp1ca, Ppp1r18, Ppp2r1b, Ppp3r1, Prex1, Prkd3, Prr13, Psme2, Ptcd3, Ptp4a3, Ptpn18, Ptpn6, Ptprc, Pts, Puf60, Pum2,
Pycard, Rab24, Rasa3, Rassf5, Rbm39, Rere, Rnaset2, Rpl10, Rpl10a, Rpl12, Rpl23, Rpl29, Rpl32, Rpl6, Rps11, Rps20, Rps3a, Rps6, Rpsa, RT1-Da, RT1-DMa, RT1-DMb, Rtl8a, Runx1, Sash3,
Septin1, Sh3bgrl3, Shisa5, Slc40a1, Smap2, Snn, Snrpel1, Snw1, Snx2, Snx5, Son, Sp110, Sptbn1, Srsf11, Srsf5, Ss18, Stap1, Stard7, Stat3, Stk10, Strn4, Sycn, Syk, Sypl1, Syvn1,
Tagln, Tagln2, Tcf4, Tcf7, Thada, Thap3, Tln1, Tmem131l, Tmem176a, Tmem43, Tnip1, Tns1, Tpm4, Tprg1l, Trim28, Trim5, Tsc22d3, Tsc22d4, Ttc28, Txnip, Ubr4, Uhrf2, Unc93b1, Vcam1, Vegfa,
Vrk3, Wbp1l, Wdr1, Wipf1, Zcchc7, Zfp219, Zfp36l1, Zfp36l2, Zfx

Down-regulated or lower (316):
Abcb10, Abcb6, Abtb1, Acsl4, Acta2, Actl6a, Acyp1, Alad, Alas2, Alox15, Alpk3, Anp32e, Anxa1, Apeh, Arf5, Asic3, Asns, Asxl1, Atad2, Atg101, Atosb, Atp5mc3, Atp5pb, Atp5po, Atp6v1c1,
Aurkb, Babam2, Bcas2, Bcl2l13, Bnip3l, Bola3, Bpgm, C18h18orf32, C1qbp, Ca2, Calm2, Calm3, Capn15, Carhsp1, Ccna2, Cd36, Cd63, Cdc25b, Cdc42, Cdc45, Cdca8, Cdk1, Cdkn2c, Cdr2, Cenpt,
Cggbp1, Ciapin1, Ckap5, Cks2, Clns1a, Cmpk2, Comt, Cops9, Coq3, Cpeb4, Creg1, Ctbp1, Cxcl9, Cyb5a, Cycs, Dapk1, Dctpp1, Dek, Dhrs11, Dlgap5, Dnajc24, Dnajc9, Dohh, Dpm2, Dut,
Dynll1, Eef1e1, Eif2b4, Eif2s1, Eif2s2, Eif4e2, Emb, Erp29, Faap24, Fam111a, Fam117a, Fam98a, Fancd2, Fbxo7, Fcgrt, Fcna, Fech, Fen1, Fn3k, Furin, Gadd45a, Gadd45gip1, Gata1, Gclm, Ghdc,
Gins1, Gpnmb, Gripap1, Gsta2, Gtf2b, Gypc, Haus4, Hbs1l, Hemgn, Hipk1, Hk1, Hmbs, Hmga2, Hmgb2, Hprt1, Hspe1, Idh3g, Ifit1, Ifrd2, Incenp, Inhbe, Isca1, Itpa, Kansl1l, Kansl2,
Kat2b, Katnbl1, Kcna2, Kcnn4, Kel, Khk, Kifc1, Pnp, Kmt5a, Kntc1, Lage3, Lamtor1, Larp7, Ldha, Lgals3bp, Lig1, LOC100912041, LOC120102456, Luc7l2, Lyar, Mcm4, Mdc1, Mdh2, Memo1, Mgat3,
Minpp1, Mki67, Mkrn1, Mmp14, Mob2, Mpp1, Mpst, Mrpl17, Mrpl28, Mrps5, Mrps7, Mtarc2, Mxd3, Mybl2, Nap1l4, Ncapd2, Ndufa5, Ndufb11, Ndufs7, Nedd4l, Nedd8, Nfe2, Nipsnap3a, Nptxr, Nudt21,
Nup35, Nxt1, Papss1, Pck2, Pcna, Pdcd6ip, Pfdn1, Pgam1, Phb2, Phospho1, Pkd2, Pklr, Pld2, Plrg1, Pnrc2, Pola2, Pole4, Polr1h, Polr2g, Pop7, Ppp1cc, Ppp1r9b, Ppp4r3a, Prc1, Prdx1,
Prdx2, Prdx4, Prf1, Prg2, Prkag1, Prph, Prps1, Psma2, Psma5, Psma6, Psmb10, Psmb7, Psmc1, Psmc2, Psmc5, Psmd11, Psmd5, Psmd6, Psme1, Psmg1, Pttg1ip, Racgap1, Rai14, Raly, Ran,
Rbm17, Rec114, Rexo2, Rfc3, RGD1563521, RGD1564906, RGD1565157, Rheb, Rhoc, Rmnd5a, Rnf10, Rnf19a, Rps10, Rps19, Rraga, Rrm1, Rrp7a, Rsad2, S100a16, S100a9, Sar1b, Sars1, Scn4a, Sec11a, Selenbp1,
Selenof, Serp1, Serpini2, Sft2d1, Shmt2, Slc16a1, Slc3a2, Slc7a7, Slpi, Smad5, Smox, Snrnp27, Snx3, Sod1, Spc24, Spc25, Spon2, Srd5a3, Ssr2, Stmn1, Stmp1, Stradb, Sub1, Swi5, Tcp1,
Tfrc, Thpol1, Timm23, Tle5, Tmcc2, Tmem14c, Tmem223, Tmem256, Tmem50a, Tmem97, Tmpo, Tnf, Tpd52l2, Tpt1, Trak2, Trir, Tspan8, Tuba1b, Tubb4b, Tubb5, Txn1, Tyms, Ube2l6, Ucp2, Unc50,
Urah, Urod, Usp18, Usp5, Vim, Vps29, Vps51, Wbp2, Wdr45, Xpo7, Ybx3, Yipf5, Ypel3, Ypel4, Zfyve21, Zmat2
